Organism: Mus musculus
Source: KnockTF
Method: differential expression after knockdown or knockout of a transcription factor or cofactor; direction is not given

Most changed genes, in the source's order (500):
Ifnab Gbx1 Stoml3 Iqcj Tymp Satb2 Lhx3 Crispld1 Vmn1r19 Lrfn5 Gabrg2 Pip5k1b Cacna1b Pgr Gpr39 Rxfp1 1110032F04Rik Olfr64 Ndst4 Lyg1 Bmp3 Gsc2 Lin7a Or5t15 Ubl4b
Ces2h Aknad1 Gm14496 Or9a2 Dlx1 Tmem190 Or5v1 Cypt15-ps Gje1 Flt4 Tmprss15 Col15a1 Crx Kcnip4 Stk4 Rnf148 Defa21 Dlgap1 Gpr119 Sult4a1 Prrt2 Spaca3 Gm5938 Speer6-ps1 Alb
Ralyl Ugt2b37 Pld5 Kynu Srms Tox3 Cfc1 Mro Or6c75 Unc5d S100a14 Btn1a1 Cyp27b1 Or51m1 Krtap22-2 Bahcc1 Hmgcs2 Vsx2 Sv2a Or10ab5 Slco1a6 Fancd2 Krtap31-3 Zic2 Gng13
Zscan4c Or5b98 Xkr7 Abt1 Ppef2 Vmn1r179 Nbea Gria4 Vmn2r26 Or10g3 Cp Vmn1r51 Tnmd Or8c20 Ccdc68 Galntl6 Mos Lhx1 Tigd3 A2m B3gat2 Atp1b4 Vmn1r148 Slc1a1 Art4
Sidt1 Plscr5 Gpr22 6430571L13Rik Or52a5b Pcdhga10 Kctd7 Avpr2 Ccnyl1 Or52e8 Ms4a4d Negr1 Vmn1r40 Grip1 Atf2 Or5t5 Or2h2c Flrt1 Cldn19 Ptprv Chst13 Slc6a17 Amn Hsd3b4 Slc5a11
Trim60 Fat4 Cdh23 Vmn2r114 Crhbp Rxfp4 Trpa1 Pabpc5 Gm833 Syt10 Tmeff2 Nlrp9a Spata22 Ceacam12 Nlrp4f Htr2a Sftpc Gm1553 Tie1 Alpi Col19a1 Ctxn3 Or14j3 Or6c38 Or2y1b
Or12j4 Irx1 Zfp174 Nfib Fgf20 Clvs1 Cyp2j13 Abi3bp Krtap11-1 Rasl11b Cyp2a4 Spink6 Paxip1 Nlrp9b Gm10406 Ephb4 Dock3 Or10n1 Fam162b Cryba1 Vmn2r75 Gm6213 Grid2 Tigit Pigp
Lpin1 Rpl10l Or51v8 Or4f14b Serinc2 1700109H08Rik Or5p4 Fgf14 Rpl3l Or8b1d Tmem63c Thsd7a Fsd2 Chrna7 Or5m12 Esrrb Npy1r Or12d17 Slc8a2 Amdhd1 Elavl3 Zscan29 Kcnq2 Cdhr1 Fxyd7
Nags Thsd4 Myadml2 Ccdc116 AY074887 Or2y13 Prss51 Tsfm Or52h7 Opn1sw Kcnj6 1700034J05Rik Pnma1 Glra2 Cryba2 Abcc6 4930579K19Rik Prl3c1 Klk1b5 Kcnh6 Ssxb10 Gabra4 Ccdc162 Pcsk6 Or6d14
Gm15104 Tnk1 Mup20 4933409K07Rik Itpripl1 Lce1g Fam89a Aox4 Eras Zbtb16 Bdkrb1 Lrrc10b Chst4 Zfp827 Or2y3 Ferd3l Abat Adam22 Cym F2rl3 Spink5 Nup93 Csnk2a2ip Lama3 Bbs10
Fn3krp Gemin8 C1qtnf5 Klra5 Klhl3 Asxl3 Slc12a3 Lca5 Wipf3 Slc19a3 Otc Or4c12b Ppp2r2b Ccr10 Ranbp17 Prol1 Fbxw26 AW011738 Calhm1 Trpc7 Or2n1b Lzts1 Elf5 Nkx2-1 AW495222
Hpx Wdr17 Cpa1 Dmrtc1b Cd38 Colq Kcnh5 Thrsp Brs3 Cacng4 Sorbs2 Nr5a2 Prame62 Mamld1 Vmn2r39 Or5p64 Ceacam-ps1 Or4c12 Or7a36 Klhl22 Rhox4g Zfp518a Chct1 Adam3 Or55b3
Ltk Htr6 4930556M19Rik Or2a57 Spag17 Cldn5 Orm1 Psg18 Or55b10 Or2o1 Ccdc40 Crb1 Etv1 Olfml1 Nr2f1 Zfp526 Pcdhb10 Ces1c Dnajb8 Hrh1 Cdk5r2 Nkd1 Fgf13 Cntfr Sbpl
Arhgap40 Meis2 Nt5c1b Dlx4 Hoxd11 Nr3c2 Fndc5 Vtn Gm11992 Pygo1 Or5t18 Gad2 Notch1 Cldn4 Il20 Jakmip2 Pla2g1b Or52e18 Cpne9 Itgbl1 Zfp420 Fam25a Zfp57 Ctxn2 4921504A21Rik
Adpgk Pnpla3 Or2w4 Krt6a Nfia P2rx6 Ctnna2 Ntsr2 Magee1 Nr4a3 Apc Pax3 Slc24a2 Tlr11 Atxn7l2 Slc35d3 Fmo3 9830107B12Rik Clspn Or9q2 Insrr Acox2 Plekhg4 Fam3b Loxhd1
Abcg5 Ntng1 Spats1 Or2aj5 Or10ak11 Crygs Or8a1 Shbg Ttc21a Tinagl1 Xcl1 Speer5-ps1 Pla2g5 Ptprt Avpr1a Ush2a Vipr2 Calr3 Tmem233 Gm14092 Piwil4 Adamts19 Or5h23 Palmd Or5d40
Or4c3 Icam4 Tmtc1 1700013G24Rik Mgat3 Syt3 Ecel1 Zswim5 Olfm4 Npy2r Lmln Pigb Gm12359 Lmod3 Defb6 Lrrc30 Hsd17b2 Gpr150 Spag11b Or2ak4 Slc5a8 Or14j8 Klra15 Trnp1 Ucp1
Col25a1 Dctd Cdkl1 Foxe1 Nrg2 Usp44 H60c Megf10 Rundc3b Kif1a Hoxa13 Skint4 Trim55 B3gnt4 Zfp37 Abca12 Adamtsl1 A530016L24Rik Egln3 Grhl2 F930015N05Rik Lrrc23 Kcna10 E330012B07Rik Dbil5
Krt42 Trh Duox1 Ak5 Pramel55 Kcnq4 Ddo Vmn2r82 Oas1h Pcdhb17 Dlg2 Cst12 Wtap Nol4 Apol9a Gm4890 Col4a6 A430033K04Rik Cybrd1 Bex4 Ppp1r1a Gnai1 Col5a3 Chrna1 Cxcl10
Ms4a10 Krt84 Fancm Sfi1 Tead3 Or51t4 Grin2a Gm525 Lhx9 Nxf3 Or4b1d Ankrd40 Atp2b3 Nipal2 Or4c121 Vgll2 Or10p21 Psma8 Defb9 Mkrn3 Mecom Pcdhb3 Clec4g Or5p6 Tmem200c

Perturbed factor: Dnmt3a (DataSet_11_200)
